# Gene inhibition affects response to chemical in K-562, BI-2536 40 nM

Organism: Homo sapiens
Source: BioGRID ORCS
Library: CRISPRi Targeted Library (Weissman, 2017) (CRISPRi, inhibition, dCas9-KRAB)
Format: Pool, positive and negative selection
Genes scored: 1028
Analysis: Log2 Fold Change (L2FC)
Hit criterion: Score.1 (Rho (Log2e Treated vs. Untreated)) > 0.15 OR Score.1 (Rho (Log2e Treated vs. Untreated)) < -0.15
Study: Jost M (2017), PMID 28985505

inhibition of hit genes results in decreased sensitivity to BI-2536 (positive rho score) or increased sensitivity to BI-2536 (negative rho score)

Hits (287):
CAD, HSD17B12, CYB5B, VPS29, RAD9B, REXO2, UMPS, GAB2, MED19, NRBP1, MED24, CASP8AP2, MED23, RAD51, MED11, VPS35, WAPL, STAT5B, EIF3H, TAF2, SAE1, EIF4G2, SLC7A1, HSD17B10, SOS1,
PSMD4, MED16, CCNC, MAX, MED14, PEX5, TIMELESS, NUP58, PNISR, NSMCE3, SEH1L, IMPDH2, RBBP8, INPPL1, MRPS9, DHODH, MRPS33, MAPKAP1, MAU2, MRPL17, MED12, MED17, COX11, MED28, MED9,
WDR77, MED22, CLNS1A, RBM12, CDK6, TAFAZZIN, VARS2, PEX13, MTHFD2, MED21, GTF2H1, MRPL42, MED8, EXOSC9, SSBP1, LSM12, EMC2, MRPL18, MTHFD1, MRPS23, PSMD7, MED7, MRPS17, GFI1B, MRPS21,
MRPS11, MRPL22, PRMT5, EIF3D, HYPK, TRRAP, RNF20, MTPAP, HACD2, MNAT1, RANBP3, MRPS5, HBS1L, GET3, MRPS35, RPL28, SCO1, MAPK14, MRPL33, MRGBP, TPR, UQCRB, PTCD1, MCM4, TCERG1,
XPO1, SFXN1, MRPL36, MRPL34, BCR, WDR7, PARS2, MED1, EXOSC4, GTF2B, VPS16, ORC1, MRPS12, ATP5PB, DNASE1L1, HCCS, POLR3A, MED29, MRPL3, GTF2H4, ERCC3, RPTOR, POLR3B, MAP2K3, PNPT1,
TAF13, AFG3L2, TRMT10C, MRPS14, MRPL55, MRPL43, MRPL10, PPP1R10, STXBP4, DAP3, GTF2A2, EXOC2, MED10, PSMC2, NRF1, RNGTT, RICTOR, MRPS28, PFAS, MED31, ADPRM, PGK1, MRPL32, PPP2R2A, C17orf100,
HPS5, MCM3, SUPT6H, MRPL37, GTF2H5, MRPL46, ALAD, COX7C, UBA1, ZIC2, MRPL13, YLPM1, METTL17, MRPL19, TONSL, SHOC2, TIMM9, COX6C, PPP1R8, SP1, ARID2, TRMT5, TARS2, MRPL39, MRPL27,
MYB, MRPS18A, ORC5, POLR1G, GTF2A1, ATP5F1B, MRPL30, GTF2E1, AARS2, MAD2L1, PGAM1, MRPS16, NDUFA9, PSMD12, MTERF3, MRPL24, NUP54, TMX2, MTBP, HUS1, TTK, MRPL9, EXOSC6, INTS3, MRPS10,
POLG2, IWS1, SUPV3L1, DMAC1, CHAF1A, LARS2, EFL1, NOP10, PDSS2, KDM1A, COX16, TAF1, RNF146, ERAL1, RMP64, MRPS27, MRPS18B, SLC25A10, CCNF, ATRX, MRPS25, MMD, EXOSC2, WNK1, ABCB7,
MRPL57, GINS4, NDUFB2, OXA1L, MTMR9, TAMM41, RARS2, PRIM1, TTI2, PSMA7, QARS1, NDUFB1, KLF1, SNRNP70, GCN1, DHX29, GRSF1, ATP6V1C1, CARS2, NDUFA8, TIMM23B, TIMM23, DBR1, FBXO28, NDUFB4,
NDUFS8, PITRM1, ORC4, CTCF, GATB, MRPL58, UBE2I, NDUFS1, COX5A, MRPS24, NDUFAF5, RTCB, LAMTOR5, LAMTOR3, ZNF518A, VMP1, ZNHIT6, COX17, PTPN2, BUB1, SGO1, MAD2L1BP, KICS2, GPS2, ASPM,
CDKN1C, SPI1, MYBL2, PDZD11, PTPN1, CENPW, CENPF, SKA3, CENPL, KIF4A, VBP1, SKA1

Cells: K-562 (Chronic Myeloid Leukemia Cell Line)
Setup: Drug Exposure, 14 Days, BI-2536 40 nM
Phenotype: response to chemicals
